MCF7 BMS-265246 100NM 24H
Homo sapiens, Enrichr library Sciplex Drug Perturbation Signatures 2025

Set type: genes differentially expressed after treatment with a drug or compound
Resource: https://jaspar.elixir.no/

Up-regulated or higher (499):
CCNY, SACK1B, TFF1, PTPRN2, ZNF394, TTC28, PGR, COL5A1, PRXL2A, RPL14, RPS29, PLCXD3, NR6A1, DCDC2, MAP3K2, RSL1D1, ABLIM1, ACLY, VAV3, GALNT18, CHD1, WDR26, STC2, TRIM24, GREB1L,
CELSR1, RICTOR, POLR2A, IMMP2L, SPECC1, EIF3B, DSPP, CUL3, CSTPP1, KDM6B, SYTL4, ILF3, RPL19, VWA8, MGAT5, ROBO1, CDV3, UST, APOD, ZKSCAN1, SASH1, CAMKMT, PLXDC2, LARGE1, PKP1,
PIK3R1, CA2, SUFU, SYTL2, SLC6A4, TRUB2, TPD52, CALML5, USP54, FLNA, LSG1, CCT7, MAML2, URI1, IREB2, BCCIP, CUEDC1, CFAP44, SLC38A2, KIF21A, EIF5B, ANAPC5, PPCDC, PACS1, NSUN6,
ZC3H13, PFDN5, SIK3, MAX, FAM117B, POM121C, HACD2, EML4, DKK1, PTPRK, GAN, VPS41, MRPL52, KRT81, SLCO3A1, APBB2, AVL9, TRIO, SLC31A1, CUX1, BCAR3, PBX3, ST3GAL1, EXOC1, MYL6,
RPS18, FHIT, IRX3, TRPM7, PABPC1, NHS, MSI2, PREPL, CWF19L1, YLPM1, ESR1, MAP3K7, ZFHX3, ATP6V1F, INVS, RPL7L1, PPIF, EFCAB14, NKAIN1, CC2D1A, NUP160, GOLGA8B, DRAM1, VTI1A, SPDEF,
TBC1D5, PROC, RPL21, PPP1R12A, SIPA1L2, SQLE, LURAP1L, S100A11, OGA, BCAS1, TACC1, TANC2, TUT7, RPL12, ARFGEF2, RUNX1, SOX4, NPC2, NRDC, TULP4, KRT18, ITFG1, MYOF, NAV1, HNRNPU,
NCKAP5, SERPINA2, RSU1, ZBED4, LRBA, FOXO1, BRF1, PLXND1, TTC3, LARS2, SERF2, ARHGEF28, COG7, SCAF11, PBX1, RERE, TOM1L2, SOS1, SMARCA5, CMBL, PPP3CA, GSN, MORF4L2, ITGB5, NCAM2,
CCSER1, AGR2, GNS, HECTD2, NSMCE2, IGFBP5, GSK3B, SIDT1, KRT8, TSC22D2, TGFB2, CCAR1, LYST, EIF3I, GFPT1, PTPRG, UBAP2, DIS3L2, RPL29, TMEM192, FBXW7, MYO1B, RC3H1, HIP1, SPICE1,
SRGAP1, ATL3, ATXN1, ST8SIA4, ZHX3, DPH6, NPDC1, NPNT, VDAC2, BMPR2, FMN1, NFIA, PSD3, PSME4, MTCH2, RPS16, PCDH7, LDLRAD4, DNM2, DTNA, SLC12A2, TRIP12, RPS4X, ARSG, AP3B1,
CELSR2, STK38, PRKX, SCD, HOMER2, RIN2, AEBP2, EPB41, PRPF38B, SHROOM3, DEGS2, MYH14, PTMS, WDR59, TOP6BL, ABHD2, VPS72, ERBB4, DST, MPP2, CLDN4, CREB3L4, TYW1, TAF1, SEC16A,
HIVEP3, CDKL5, KDELR1, CAPN9, SLC25A13, THOC2, FAU, LDAH, NMD3, TMSB10, GLCCI1, HLA-E, RPL13A, EEF2, NUCB1, NLN, MCCC1, PPM1L, NIN, PCNX2, SMARCC1, IGF1R, PHB1, SLC38A1, CEACAM5,
CARMIL1, GPHRA, ASAP2, ELOF1, KHDRBS1, SLC24A3, FLNB, NINJ1, PPP4R3B, DPEP2, CCDC88C, PGCKA1, RHOBTB3, AKR1B10, ARIH1, BPTF, TTC17, STIM2, ERC2, GART, PTK2, MAL2, LMF1, NDUFAF6, RPS3,
ATP2B4, EPRS1, EXOC4, ATP8A2, ARHGAP26, MAPK14, TECPR2, POTEF, EIF4G3, RCAN2, BAIAP2L1, HSPH1, FBH1, MTUS1, NT5C2, SLC39A10, LYPD6B, DDIT4, PREX1, GPATCH2L, NRCAM, BAZ1B, PICALM, MRPL13, CBFA2T2,
HS3ST5, KCMF1, D2HGDH, SLTM, MED12, ACOX1, SUPT3H, UBC, NT5C3A, HSP90AB1, PDZD8, TXNRD3, ADAMTS17, RBPJ, ZNF217, UBE2E2, FOXP1, BABAM2, ADGRA3, RAB6A, CAV1, RPL3, SNX29, SVIL, LRSAM1,
SORT1, EFNA5, MRTFA, EEF1A1, SH3KBP1, DAAM1, RPS6, STXBP5, SEMA3C, GOLGA4, COP1, MLXIP, ZNF785, SDF4, PLEKHA1, TRAP1, LTBP1, SLC25A29, NBAS, GALNT15, TENM3, GON4L, ALCAM, CLPTM1L, RPLP1,
CCDC137, FUT8, LGALS3, SLC26A2, RALGAPA1, PUS7, GSTM3, REV3L, LPGAT1, SEC13, ELAPOR1, LYPD6, FOXN3, COA1, KSR2, MAP2K2, CPA6, IBTK, SLC9A2, PA2G4, WWC2, SEPTIN11, SPG11, SEC62, PHF20,
ARID4A, MAN2A1, ISOC1, EPHA4, ERBIN, MAFB, WDR11, LONP1, GOLGA3, KRT80, ASCC1, RPL27A, KRT13, CNKSR3, MACF1, STARD13, SYT12, ITPRID2, PTPN4, BRD4, TBCK, ARID2, GOLGA2, NUDT3, CNOT4,
TULP3, MAP3K1, TM7SF2, TANC1, INPP4B, RAD51B, TSEN2, RPL18A, MALRD1, CALU, ELP2, HERC1, BLTP2, ZNF480, LARP4B, SERBP1, MUC16, CD44, NFE2L1, HERC4, KIAA0825, MACROD2, DOCK5, CALCR, PHF14,
ASTN2, TMEM165, SLC6A14, SH3D19, CLASP2, ROCK2, RASA2, PYGL, HDGF, RPS27A, CTBP2, ZFP36L2, ZNF552, RPL37, SPATA20, GNA14, PGPEP1, HMGXB3, PARP1, NCOR2, MED13, NXF1, XYLT1, RB1CC1, SCUBE2,
PAWR, DOCK4, MAGED2, NCOA4, DLG5, CCND1, OSBPL9, ADAMTS19, BRD10, SUCO, NR2F2, FGF13, CROT, EPHA7, ZNF248, SMIM14, TAF15, ZNF710, GLRA3, CALM2, CLTC, SPTLC2, NHP2, USP15

Down-regulated or lower (499):
ABCA12, ABCA5, ABHD18, ACSL3, ACTG1, ACTN4, ACTR2, ADAR, ADCY1, ADCY9, ADNP, AGAP1, AGO2, AK1, AMZ1, ANK3, ANKRD11, ANKS1B, ANLN, AOPEP, APLP2, APPBP2, AREG, ARFGEF1, ARHGAP11B,
ARHGAP21, ARHGAP24, ARHGDIA, ARID1A, ARTN, ASF1B, ASPM, ATAD2, ATMIN, ATOSA, ATP1A4, ATP2B1, ATP6AP1, ATP6V1A, ATP9A, ATRNL1, ATXN2, AUTS2, AZIN1, B4GALT1, BAG1, BAG3, BAZ1A, BAZ2A, BAZ2B,
BCAS3, BCL2L1, BICRAL, BIRC6, BLVRB, BMP7, BRCA1, BRI3BP, BRIP1, BSG, CA12, CABIN1, CALM1, CALR, CANX, CAPZA1, CBX5, CCDC125, CD58, CDC42BPB, CDH18, CDK13, CDK6, CEMIP2, CENPF,
CENPK, CHD3, CHD4, CHD6, CKAP5, CLASP1, CLIC1, CLIC4, CLIP1, CLSTN2, CMIP, CMSS1, CORO1B, COX6C, CRTC1, CRTC3, CRYBG1, CSE1L, CSNK1A1, CTNND2, CTSD, CUL1, DAG1, DCAF4, DDB2,
DDX50, DDX6, DHX15, DLC1, DLG1, DNA2, DNAJB6, DNAJC1, DNMT1, DNMT3A, DOCK6, DPM1, DSCAM, DSTN, DYNC2I2, DYNLL1, EARS2, ECPAS, EEF1A2, EEF1D, EEIG1, EGR1, EIF2AK2, EMC10, ENSA,
EPCAM, EPN2, EPS15L1, ERBB3, ERRFI1, ESRP1, ESYT1, EVL, EZH2, EZR, FANCI, FBP1, FDFT1, FKBP4, FLOT1, FNBP4, FOXK2, FREM2, FRYL, FZR1, GAB2, GALNT6, GAPDH, GAPVD1, GATA3,
GATAD2A, GFRA1, GGA2, GLYR1, GNA12, GNA13, GNAQ, GNAS, GNB1, GNPDA1, GOLPH3L, GPATCH8, GPRC5A, GRAMD1A, GREB1, GRHL2, GRN, GSE1, GTF2IRD1, H1-10, H2AC6, H2AZ2, H2BC8, H3-3B, H3C4,
HAT1, HCFC1, HDLBP, HELLS, HIBADH, HLCS, HNRNPA2B1, HNRNPUL1, HOOK2, HS6ST1, HSH2D, HSP90B1, HSPA5, HSPB1, HUWE1, IFI27, IFI6, IFITM3, IFT88, INTS2, IQGAP1, ISG15, IST1, ITGB1, ITGB4,
ITPKC, JMJD1C, JPT1, KANSL1, KAT6B, KCNK6, KDM2A, KDM5B, KDM7A, KIAA1958, KIF13A, KLHL20, KMT2A, KMT2C, KMT5B, KPNA2, KRT19, KYNU, LAMP2, LATS1, LCORL, LDLR, LITAF, LLGL2, LMAN2,
LMBR1, LMNA, LMNB1, LOC102724023, LOC112694756, LONRF2, LPP, LRCH1, LRP1B, LRRFIP1, LSR, MAP2K1, MAP2K4, MAP3K20, MAP4K4, MARK2, MB21D2, MBTPS1, MCM7, MDM2, MED13L, MEIS2, MGA, MIB1, MIDEAS,
MISP, MKI67, MKLN1, MLLT3, MLPH, MNAT1, MROH1, MRTFB, MTCL2, MTDH, MUC1, MYADM, MYH9, MYL12A, MYO10, MYO1D, MYO1E, MZT2A, NACC1, NCAPD2, NCOA2, NCOA3, NEBL, NECTIN2, NF1,
NFAT5, NHSL1, NOL4L, NOP58, NOTCH2, NPAS3, NPLOC4, NQO1, NR1D2, NR4A1, NSD2, NUCKS1, NUP210, NUSAP1, NVL, NXNL2, OSBPL10, P4HB, PAFAH1B1, PAIP2, PAK4, PARD3, PARD6B, PCNT, PCSK6,
PDE7A, PDIA4, PEAK1, PER2, PFKFB3, PFKP, PHACTR4, PHF21A, PIEZO1, PIK3CB, PIP4K2A, PIP5K1A, PKIB, PKM, PKP4, PLCB1, PLEC, PLEKHA6, POGZ, POLE2, PPDPF, PPIB, PPL, PPM1D, PPM1E,
PPP2R2D, PPP2R5C, PPP4R3A, PRC1, PRIM2, PRKCSH, PRLR, PRPF6, PRR11, PRRT3, PSMA7, PTGES3, PTPN1, PTPRA, PTPRJ, PXDN, R3HDM2, RAB10, RAB11FIP3, RAB31, RAD51C, RALGAPA2, RAPGEF1, RASSF8, RBL1,
RBM15, RCOR1, RDX, RFWD3, RHEB, RNASE1, RNASE3, RNF115, RNF213, RORA, RPL30, RPL36A, RPL37A, RPL6, RPL8, RPN2, RPS17, RPS2, RPS5, RTN4RL1, S100A10, SBF2, SCAMP2, SCAPER, SCFD1,
SCLT1, SDK1, SEC63, SEPTIN9, SETD1B, SETD5, SF3B1, SFTPA2, SFXN2, SGPP1, SHANK2, SHISA9, SIN3A, SINHCAF, SIPA1L1, SKA2, SLC25A24, SLC25A25, SLC39A6, SLC44A2, SLC4A10, SLC7A2, SLF2, SMIM44, SMURF2,
SNRPD2, SOS2, SP3, SPINT2, SPPL2A, SPRED2, SPTAN1, SPTSSB, SQSTM1, SRPK2, SRSF4, SSBP2, STAG2, STAM2, STAT1, STK24, STRN3, STX8, SULT2B1, SUSD6, SYNE2, SYT1, TAC4, TAOK3, TAPBP,
TASP1, TAX1BP1, TBC1D9, TBCD, TBK1, TBL1X, TCEA1, TCF12, TCF25, TET2, THBS1, TLE1, TLK2, TMED10, TMEM120B, TMEM150C, TMEM164, TMEM64, TMPRSS4, TNRC6B, TOP1, TOP2A, TP53, TPD52L1, TPM1,
TPM3, TPM4, TPT1, TPX2, TRA2A, TRERF1, TRIM37, TRIR, TSC22D1, TUBA1B, TUG1, TXNDC11, UBE2B, UBE2D2, UBP1, UBR5, UBTF, UGDH, USP11, USP32, VCL, VCP, VGLL4, VMP1, VPS13B,
VPS4A, WDR73, WEE1, WWC1, WWOX, XBP1, XPO1, YWHAZ, YY1, ZBTB35, ZC3HAV1, ZDHHC20, ZER1, ZFAND3, ZMYM2, ZMYM5, ZMYND8, ZNF292, ZNF33A, ZNF592, ZNF609, ZNF714, ZSWIM5, ZSWIM6
